# PLCXD1

Organism: Homo sapiens
Source: CM4AI KOLF21J CRISPRi Gene Perturbation Atlas, Harmonizome

Up-regulated genes (286):
ABHD14B, ACBD4, ACKR2, AGR2, AHSG, ALAD, ALDH3A1, ALOX5AP, ALPK2, ANKRD1, ANKRD34A, ANKRD49, ANO3, APOL6, AQP1, ARCN1, ARHGAP30, ARK2C, ASB15, ASCL2, ASCL5, ASPDH, ATP5MC2, ATXN10, AVP,
AWAT1, BAIAP2L2, BAX, BCAS1, BKGD, BMP8B, BROX, C10orf105, C11orf91, C19orf67, C1QTNF8, C20orf144, CALHM1, CASQ2, CATSPER3, CCDC125, CCDC27, CD63, CD69, CD81, CDK5R2, CENPM, CFAP184, CHADL, CHRD,
CHRNA9, CKB, CKM, CKS2, CLEC18A, CLEC2A, CLEC5A, CLEC6A, CNR2, COL15A1, COL17A1, COLGALT2, COPE, COQ10B, CRCP, CRYGB, CST5, CST6, CTXND1, CXCL2, CYP2A6, DAW1, DCUN1D3, DDRGK1, DHH,
DNAH8, DNAJC22, DOK2, DSG3, DUSP1, DYNLT4, DYTN, EIF3CL, EIF4G1, ELFN1, EMID1, EVPL, EXOC1L, F10, FAIM, FAM107A, FAM153A, FAM237A, FANCE, FIGNL2, FOXA2, FOXI2, GAMT, GARIN1A, GATC,
GC, GDNF, GFI1, GIGYF1, GLYATL3, GP6, GPATCH2L, GPR26, GPR75, GRM6, H1-6, HDAC9, HEATR6, HNF1B, HNRNPA1L3, HRCT1, HS3ST6, HSPA1L, HTR1E, IFNK, IHH, IL22RA1, IQCE, IQSEC1, IRF4,
IRX5, ISL2, ITGB1, JAM3, KCNE1, KIAA1586, KIF25, KIRREL2, KLK15, KLRF2, KYNU, LOC107986837, LOC124901449, LRRC31, LRRC71, LRRC74B, LTF, LTN1, LY6G6D, MAFG, MAGOHB, MAMDC4, MDFIC2, MEGF9, MEIG1,
MEIS2, MEPE, MILR1, MORC1, MRPL45, MRPL48, MS4A15, MS4A5, MSH6, MT1E, MUC16, MYL6, MYMK, NAB1, NANOS3, NBPF11, NCALD, NCF1, NDUFA3, NDUFAB1, NDUFB8, NEUROG1, NMUR2, NPFFR1, NR1H4,
NTN5, NYX, OC90, ODAPH, OLIG2, OLIG3, OR10AG1, OR10G3, OR14A16, OR2A42, OR2AG2, OR2H2, OR2L2, OSR2, P2RX6, PADI1, PARPBP, PATE1, PCDHA8, PCDHB14, PCDHB16, PCDHGA8, PCDHGB4, PCYT1A, PDE6C,
PDYN, PFKFB3, PISD, PLA2G4C, PLVAP, PMCH, POF1B, POLR1C, POSTN, POTEF, POU2AF1, PRB1, PRDM7, PRPS1, PTCRA, RAD21L1, RAD51, RASAL3, RBM33, REELD1, REXO5, RHAG, RND3, RNF138, RPGR,
RPL13, RPL9, RSAD2, RTL1, RTL5, SAG, SAMD15, SELP, SFTA2, SHCBP1L, SIGLEC5, SLC16A6, SLC25A2, SLC25A38, SLC28A2, SLC29A4, SLC35B1, SLC46A2, SLC9C2, SLURP2, SNRPF, SNX22, SPIB, SRMS, SRRM5,
SSC5D, SYTL5, TAF1C, TAGAP, TALDO1, TBATA, TBC1D21, TBC1D28, TBC1D31, TBC1D8, TCERG1, TGIF2, TKTL1, TLX2, TMEM176A, TMEM235, TNFRSF19, TRIM50, TRRAP, TSPAN19, TTC36, TXNL4B, TYRO3, USP43, VARS1,
WASHC5, WDR17, WDR87, WDR97, WFDC10A, ZAN, ZAP70, ZC3H11D, ZNF222, ZNF662, ZNF853
